# OGG1

Organism: Homo sapiens
Source: Harmonizome dataset CM4AI KOLF21J CRISPRi Gene Perturbation Atlas
Set type: gene perturbation
Association: gene-gene perturbation associations by differential expression of gene A following perturbation of gene B
Measurement: gene expression by RNA-seq

8-oxoguanine DNA glycosylase. This gene encodes the enzyme responsible for the excision of 8-oxoguanine, a mutagenic base byproduct which occurs as a result of exposure to reactive oxygen. The action of this enzyme includes lyase activity for chain cleavage. Alternative splicing of the C-terminal region of this gene classifies splice variants into two major groups, type 1 and type 2, depending on the last exon of the sequence. Type 1 alternative splice variants end with exon 7 and type 2 end with exon 8. All variants share the N-terminal region in common, which contains a mitochondrial targeting signal that is essential for mitochondrial localization. Many alternative splice variants for this gene have been described, but the full-length nature for every variant has not been determined. [provided by RefSeq, Aug 2008] (NCBI Entrez Gene Database, 4968)

Increased expression (223):
KLK5, NCR3, TMEM132D, FCN3, PRR22, NPIPA8, PKD2L1, PIGZ, GLYATL3, SPINK4, MYL10, CELF6, SPMIP7, SAMD15, SLC28A1, TUBB1, CD300A, GNLY, CYP4A11, BSND, TRIM10, ADIPOQ, NDST4, TCHH, RRAD,
SIRPB1, LRRC14B, SSTR3, MUC20, FHL5, CIB3, RNF148, HEPACAM, ANGPTL5, MMP13, ASCL2, ISLR2, TSSK1B, SULT1A4, RNF39, SPACA3, TAS2R19, LRRC63, IFNE, SOWAHB, OTUD6A, TSKS, SERPINA11, DNAAF6, GSTT4,
CCN6, STING1, TLE7, SQOR, ZNF728, CYP21A2, CPHXL, EZHIP, CSNK2A2IP, SPMIP1, OR56B2, C1orf232, H2BK1, GREP1, OR52P1, MYMK, PRR14L, GATA1, LIPK, RS1, FPR1, HLF, CYP11B2, LRRD1, SLC6A4,
FGD2, PCDHB11, WNT11, PLEK2, C7, ALG10B, ATP2B3, CCR7, TPTE, PDZK1IP1, DSG1, SPMAP1, CYP1A1, FNDC9, RPA4, P2RX6, P2RX1, BAIAP3, ZP1, SST, PRPH, KCNV1, KRT15, CMTM5, TSPAN32,
SIGLEC16, CYP26B1, CYS1, CCL23, GML, HMGCS2, GLT1D1, CD5L, CPA3, SYNE3, GPR12, ENTPD8, CST7, ZNF541, EDN2, MUCL1, CHI3L1, FOSB, B4GALNT2, ANKRD62, POU3F3, ZNF831, SRD5A2, FITM1, GOLGA8T,
GLT6D1, ITGAX, GPBAR1, KCNJ15, AQP1, GCM1, CACNA2D4, HPGDS, ZIM2, ELANE, OR1B1, PRSS38, PRSS33, PRSS58, GPR61, TNFRSF18, TMEM255A, NKAIN2, SPEG, POU5F2, EXOSC1, AMN, IZUMO3, CAMK1G, GABRG2,
GJB7, HIPK4, MAP1S, FAM171B, RAD21, ESYT1, ZNF219, YWHAG, EMC4, NENF, TUNAR, C11orf98, H4C9, TIGD2, MARVELD1, LYN, CORT, BRINP1, KNL1, TMEM116, TMEM267, CD4, WDR55, LRRTM1, CCNI2,
CSAG3, C1QL3, CAMK2A, CHCT1, KRT222, GPR143, LMO4, ADAMTS16, NAT2, LOC124900192, SULT6B1, ZNF101, EZH2, ZBTB7B, CDC42EP2, POLR1H, RASSF10, OGFOD1, BLTP2, HDAC5, ZSCAN10, POLE2, NOTCH3, BRF2, PRPF40A,
DHX33, EHD4, LIG1, TESMIN, ELMOD3, GPR39, CDH18, GPX1, SEC13, HEATR4, ZNF783, AQR, PCBD2, GINS3, PPP6R3, FAM86B1, GTF2A1, PTGR2, NHP2, SF1, THAP3, NLGN2, RPL26L1

Decreased expression (116):
ACCS, ARHGDIG, FCGBP, PDCL2, RAB36, LPAR5, BRICD5, TERB1, UPK1A, TRAF3IP3, NRGN, GDNF, SOST, HSD3B7, SMKR1, C11orf96, SAMD11, KRT17, HSF4, GYPB, PTPN7, ARGFX, GYS2, PRDM1, ADAT3,
SLC9C2, MYOZ2, FBLN7, PRSS21, PNMA8C, ELMOD1, MLN, MYOCOS, CPHXL2, PGR, LGALS14, GFY, ETV3L, CFAP299, SYT15, CCDC42, NHLRC4, TIGD3, CDKN2A, PABPC1L2B, DCAF11, ANKRD65, ZNF780A, MVB12B, NFKBIB,
CLDN23, GTF2IRD2, XPC, FBXO43, HSD17B2, RIMOC1, GNAQ, CST6, SHISAL2A, UPK2, ATRX, PYGO1, SSC5D, UPK1B, NUTM1, KLB, BHLHA15, MFNG, AZU1, POP7, SDK2, CCS, PRMT2, TIPE1, BTBD1,
KCNMA1, RAB8B, ABCB5, PSMB2, SFRP4, RPL31, RDX, ITPA, SCN9A, C17orf100, H3C1, SULT1A3, IGF1, ESPN, DIMT1, TMEM132B, PLSCR1, TMEM53, HACD1, PCMTD2, RRP8, ADM5, STARD8, PDGFC, VASH1,
MEX3C, WDR5B, NEXMIF, DDR2, HACD4, ALG5, NUP160, DNAJC21, C9orf72, PFKM, KCNT2, NETO1, TBCEL, PKIB, RNF123, NNAT
